Organism: Homo sapiens
Source: Enrichr library LINCS L1000 Chem Pert
Set type: genes differentially expressed after treatment with a drug or compound
Resource: https://clue.io/

Up-regulated or higher (22):
ABCC8, ADH5, ARHGAP32, ASRGL1, CDH3, CEP104, CEP72, CEP76, CLEC7A, CYP2R1, EIF5A, ERVMER34-1, FGFR4, IL16, IL27RA, ITSN1, KRT31, MBNL1, MFNG, PPP1R7, SLC27A3, SMNDC1

Down-regulated or lower (14):
- ZNHIT2 (zinc finger HIT-type containing 2)
- KNL1 (kinetochore scaffold 1)
- IL13RA1 (interleukin 13 receptor subunit alpha 1)
- APOA1 (apolipoprotein A1)
- LINC00588 (long independently transcribed non-coding RNA 588)
- ZNF783 (zinc finger protein 783)
- ZNF79 (zinc finger protein 79)
- CYLC1 (cylicin 1)
- ATP6V1A (ATPase H+ transporting V1 subunit A)
- ZNHIT6 (zinc finger HIT-type containing 6)
- APOE (apolipoprotein E)
- RNMT (RNA guanine-7 methyltransferase)
- HSPH1 (heat shock protein family H (Hsp110) member 1)
- ARID3B (AT-rich interaction domain 3B)

Gene list: CPC013 MCF7 6H-BRD-K62970326-10.0
